Organism: Homo sapiens
Source: Enrichr library Sciplex Drug Perturbation Signatures 2025
Set type: genes differentially expressed after treatment with a drug or compound
Resource: https://jaspar.elixir.no/

Up-regulated or higher (500):
AARS1 ABCC1 ABHD18 ACTR3 ADAMTS14 ADAMTS6 ADAMTSL4 ADD1 ADGRB3 AFF4 AFG2A AGAP1 AGO3 AHCTF1 AIG1 ALKBH5 ANK1 ANK3 ANKLE2 ANKRD13C ANKRD17 ANKRD50 ANO6 AP1B1 AQR
ARHGAP12 ARHGEF6 ARID2 ARID4B ARIH1 ASCC1 ASIC4 ATAD2B ATL3 ATM ATP11B ATP13A3 ATP5MK ATRX ATXN2 ATXN7L1 AUH B2M BABAM2 BAZ1B BAZ2B BIRC6 BLMH BMPR1A BMS1
BRD10 BRINP3 BRIP1 BRWD1 CAPRIN1 CARM1 CASP6 CASS4 CBL CBR4 CCDC12 CCDC138 CD46 CDC123 CDC16 CDC42 CDC42BPB CDC73 CDCP1 CDH12 CDK17 CEP162 CEP170 CEP350 CEP85L
CFH CHCHD3 CHD1L CHD4 CLINT1 CLTC CLYBL CMBL CMC1 CMC4 CMIP CNOT4 CNTNAP2 COLGALT1 COMMD1 CPED1 CREB3L1 CREB3L2 CRLF3 CRTC1 CSDE1 CTTN CUL1 CUX1 DCAF17
DCBLD2 DENND4A DEPDC5 DERL1 DHRS7B DIAPH1 DLC1 DLGAP3 DLK1 DNAJC1 DNM2 DOCK11 DOT1L DTNBP1 DYM DYNC2I1 DYRK1A E2F3 ECHDC1 EEF1A1 EFCAB14 EGLN1 EHD1 EIF2S3 EIF3D
EIF4E ELL2 EP300 EPS15L1 ERBIN ESYT2 EXOC4 FAF2 FBXL13 FBXL17 FBXO22 FBXO28 FBXW11 FLOT1 FNBP4 FOXK1 FTL FUBP3 FUT8 GAB2 GABRG3 GALNT10 GANAB GATA2 GATA3
GATAD2B GBE1 GDNF GFOD1 GGA1 GLS2 GMDS GMPS GOLGA4 GORASP2 GPC5 GPHRA GRAMD4 GRB10 GSE1 HADHA HDLBP HELZ HERC2 HMBOX1 HNRNPC HPCAL1 HSPA9 HSPD1 HUWE1
IGF1R IGF2R IGSF1 IMMP2L INVS IQCB1 IRAK2 IRF2 IST1 ITGA5 KCMF1 KDM4B KDM5B KIF13A KIF2A KIF2C KLHDC10 KLHL20 KMT2A KMT2C KMT2E KPNA1 KYAT3 LARP1B LATS1
LGALS8 LIN52 LPGAT1 LRBA LRCH3 LRIG2 LUC7L LYL1 MACO1 MAGI3 MAN1A1 MAP3K1 MAP3K2 MAP3K5 MAP4 MARCHF6 MCU MDM4 MED13 MED13L MEIS2 METTL15 MFSD11 MGAT5 MICU1
MIER1 MIPOL1 MKI67 MKLN1 MKRN1 MLH1 MMP12 MMUT MRTFA MRTFB MTDH MUSK MYH10 MYO1F NAMPT NAV1 NBR1 NCAPG2 NCOR2 NFAT5 NFKB1 NGLY1 NIPA1 NR2C2 NR2F2
NR3C1 NSD1 NUDT4 NUFIP2 NUP153 NUP37 NUP54 NUP62 NUP88 NUP93 OBSCN ODF2 OXSR1 P2RX1 P4HA1 PACS1 PACSIN2 PARD6B PAXIP1 PCDH9 PCMT1 PDCD10 PDLIM5 PDPK1 PGM3
PHF19 PHF21A PHIP PI4KA PIAS1 PIGU PIK3C2A PIP5K1B PKD1 PKM PKN1 PKP4 PLCL1 PLEKHA5 PLEKHM2 PLOD3 PMM2 PNISR PNKD POLR3H PPFIA1 PPIL2 PPM1D PPP1R12B PPP4R1
PRKCA PRMT3 PROC PRR11 PSMB1 PSMB7 PTGER3 PTGES2 PTK2 PTPN4 PUM2 QPRT RAB10 RAB27B RAB31 RAB3GAP1 RAB3GAP2 RAB6A RAD23B RAP1B RAPGEF2 RBBP4 RBM26 RBM39 RBM6
RCAN1 RCOR3 RDH13 RERE RESF1 RHOG RIC1 RICTOR RIPK1 RNF34 RNF38 ROBO2 RPL12 RPL29 RPL32 RPLP2 RPRD1A RPS6KC1 RPUSD3 RSF1 RTN3 SARS2 SATB2 SCAPER SCN9A
SDCCAG8 SEC22C SEC24D SELENOF SELENOI SEMA3C SEMA4B SENP2 SENP6 SEPTIN6 SESN1 SGMS1 SIK3 SLAIN2 SLC11A2 SLC12A9 SLC25A2 SLC25A21 SLC2A3 SLC36A4 SLC38A6 SLC38A9 SLC39A11 SLC44A5 SLC52A2
SLC5A3 SLC60A2 SLC6A6 SLC7A5 SMC6 SMG6 SMIM44 SMURF1 SMURF2 SMYD2 SMYD3 SNX1 SNX14 SOCS4 SORBS1 SPAG9 SPATS2 SPECC1 SPG11 SPIDR SPIRE1 SPTLC2 SRGAP2C SRP72 SRPK2
SRRM1 SRRM2 SS18 SSR2 ST8SIA6 STAT5B STAU2 STK38 STX5 SUMO1 SYAP1 SYNGAP1 TAC4 TANC2 TANGO2 TAOK1 TARS3 TASP1 TBC1D10B TBC1D5 TBC1D9B TBCA TBCE TBK1 TBX18
TCAIM TET2 TFR2 TGFB1 THOC2 TIMELESS TLN1 TMCO1 TMED3 TNFRSF10A TNFRSF10B TNPO3 TNRC6B TOP2B TRA2A TRAF3 TRAPPC13 TRAPPC8 TRIB3 TRIM33 TRIM56 TRPS1 TRRAP TSG101 TTC17
TTC21B TTC3 TXNRD1 UBALD1 UBE2D3 UBE2E3 UBE2L3 UBE3A UBE3C UBN2 UBR3 UFD1 UIMC1 UPF3A USO1 USP20 USP22 USP3 USP4 USP48 USP8 UXS1 VKORC1L1 VPS13A VPS26A
VPS26C VWDE WAC WAPL WDFY3 WDR26 WDR33 WWOX XIAP XPO7 XRCC5 ZDHHC17 ZEB2 ZFC3H1 ZFPM2 ZFR ZMIZ1 ZMYM4 ZNF143 ZNF251 ZNF292 ZNF346 ZNF518B ZNF638 ZYG11A

Down-regulated or lower (499):
RUNX1 SRMS ABCB10 SCLT1 SERBP1 DFFA SCARB1 RPL7 HECTD4 TOP2A GCLM HNRNPR GDA RPS8 PLAGL1 CCDC18 ESYT1 FASN PARK7 OS9 KHDRBS1 SLC1A5 TET1 HOMER1 ZNF148
PRNP TOPBP1 ALDH1A2 CCDC88A BCAP29 TMEM181 SMAP2 IGBP1 HSP90AB1 MARCHF7 PPP6R2 TRAP1 RNF217 MPHOSPH6 CELF1 ATP2C1 MYO1D VTI1A PRC1 HMBS CIAPIN1 ATF6 PHC2 EIF4G2 NRDC
TXNDC16 ABCC5 TUBB SMG1 NCAPD2 R3HDM1 CFAP70 EML4 PPP6C SERP1 RPL30 SNAP29 PRKDC KRT8 MACF1 WRN EIF5B TYW1 RPL23A USP14 SCFD2 LEF1 ZNF451 PABPC1 NSMCE2
MCM4 NUP214 ZMYND8 ST6GAL1 PKNOX1 PKIB CENPF CFAP97 ANXA4 EIF3I PPP4R3A CYFIP1 ARID1B DNAJC21 H2AC6 UBAC1 HSP90AA1 SEC62 RALY SOS2 MRPS35 ENPP3 CRK ZRANB3 HSPA8
SLC16A1 TFCP2 WASL VPS13B AP3B1 COX4I1 DENND1A ETNK1 G3BP2 INTS9 CANX ST3GAL2 GAPVD1 NOL9 KIDINS220 RBL1 CORO2A ZDHHC3 KCNQ5 ISG20L2 YY1AP1 FHIT FAM178B RNF216 LRRC8B
COA7 GGNBP2 CDC37 HNRNPA2B1 DNAJC11 IPO7 MRPS27 KIAA0319L SFSWAP LRRC61 WASF2 ABCF1 XPR1 DCP1A CCDC47 CSTPP1 RPS27 ZNF609 SNX2 RPL28 DHX36 PAFAH1B2 DDX56 TRAK1 ITGB1
CELF2 DDHD1 RPN2 CRADD MICAL2 XRCC2 JMJD1C MAP4K4 METTL8 HS2ST1 MTIF2 SMC1A GULP1 RNMT UBR2 ANAPC5 TGOLN2 RPS2 CDC42BPA GDI2 OGFOD1 PPIB PLCD1 CCND3 SNRPD2
SETX MARCHF3 USP54 SSBP2 FBXO17 URB1 PDIA5 SMARCA4 ARHGEF12 NFATC3 REV3L MRPS21 RPL15 UBP1 DCHS2 LTN1 HMGA1 LRRFIP1 MAPKAP1 SOS1 MIB1 EMC3 FGGY UBA6 CHST12
JAK1 TTLL10 P4HB TMC6 CPPED1 FANCM EIF4G3 ACO2 CFLAR RFC2 ATP11A RBM33 PSMD1 NUP210 SCAI EIF3J DNAJC6 KCTD20 HSP90B1 ZCCHC7 ATP5MF TMOD1 DHCR24 CEP295 EPS15
TAF12 ATP2A2 EIF5AL1 EIF4G1 SBNO1 BCR FAF1 RCL1 POFUT4 ERGIC1 USP36 NPM1 SECISBP2L KCTD11 MPZL1 SQLE HSPA5 RANBP1 RBFOX2 SSH1 SAMSN1 ASPM EIF3M HNRNPU MVD
CTDSPL2 ABCC4 STAG2 NAA35 TK1 DNAJC3 GLYAT PPARD COASY TRIM11 CEP83 SNAPC4 RREB1 POTEF FLNA YEATS2 MLLT10 CARS1 ETF1 AGPAT4 KIF5B LAMP2 NMU PLIN4 TOMM70
CEP192 AK1 ESRRB FAM135A LAPTM5 RPL27A PDCD6IP FDPS GMPR BCOR ZNF562 PRDX5 RPL19 TMEM135 PITRM1 TLK1 IQGAP1 EPRS1 ETFA OCIAD1 SCMH1 EIF4B RSRC1 BUB1 BCAP31
ELOVL6 MRPL13 MBOAT7 VPS53 MBD4 ACAP2 ASF1B PLA2G12A BCAT1 THADA ZNF367 CHD1 PKN2 RAB33B RPLP1 HPS5 ZFAND3 TCF7L2 POLA1 GLUL MRPS18B IGF2BP2 ZFYVE9 CBFB SEL1L
WDPCP USP45 MKNK2 DHDDS IARS2 AP2M1 AKAP11 NUP160 UBR5 ANXA1 OSBPL8 CNOT1 KAZN CMTM4 FAM117A AMOTL1 LSM8 PRKCB UBR4 ENO1 DESI2 CAB39 ASCC3 KPNA4 RAD18
HBG1 VIM SETD2 ACSL3 EIF2B3 KARS1 IMMT CNOT10 GRAP2 RIPOR3 FUS EIF4EBP1 NQO2 GRB2 SAMD4A XPO6 UBC HELB JARID2 SLC35D4 SF3A3 ERI3 HMGCR BAZ2A EMP3
FYCO1 CBFA2T2 ARHGAP11A CDK6 TNFAIP8 GATAD2A VARS1 ITPR1 TBC1D23 NDUFAF6 DNMT3B PPP6R3 RHOA TAOK3 MICU2 STON2 DOCK6 MRPS31 RPL31 UBE4B APOC1 ARID4A EIF3H ABCB7 DDX18
KANSL1 OLA1 ARHGAP6 TBL1X PARG KIF21A CEP152 YWHAE CRKL MED15 ACBD6 FBXW7 TTC7B UQCRH PNPT1 HBE1 SUMO2 HMGCS1 LOC112694756 ZNF627 GPSM2 GPATCH8 GOLGA2 EXPH5 LAPTM4B
MDN1 GAN LARS1 FASTKD1 LBR NSD3 DDX10 TMSB10 KNL1 TANGO6 ATG10 MAML2 OSBPL3 SLC7A11 SYCP2 RBL2 HMGN1 ARL5A ANKRD28 TENM1 RTN4 LRRC4B IPO11 MON2 NDUFV1
STRN3 NFIA RAB27A PIEZO1 PRRC2C BSG SAFB ATP5F1B UBTF PICALM HSPH1 PFKFB3 LMBR1 ATF7IP2 IKZF1 MARF1 RPS21 TYW1B ACACA DCLRE1C NBAS CALR ACTN4 XPO1 SLC38A1
COA1 PA2G4 NASP RHD VPS13D PRPF40A SPPL3 LMAN2 SHLD2 SDHAF3 POU2F1 CPEB4 ENOSF1 BDP1 MICAL3 DAD1 MAD1L1 TMEM87A IPO5 COMMD10 PTK2B LARP1 PEAK1 UBAP2

Gene list: K562 PELITINIB 100NM 24H
